Organism: Homo sapiens
Source: Harmonizome dataset LINCS L1000 CMAP Signatures of Differentially Expressed Genes for Small Molecules
Set type: small molecule perturbation
Association: gene-small molecule associations by differential expression of gene following small molecule perturbation
Measurement: gene expression by L1000 assay

Increased expression (42):
SNAI2, SIK1, SERPINF1, TSKU, CTSH, BTG2, VEGFA, CDKN2A, BMP2, AKR1C3, ANGPTL2, MTSS1, TIPARP, SESN1, S100A2, HMOX1, COL16A1, 1060P11.3, AKR1B10, S100A8, L1CAM, TFPI, AKR1C1, THBD, AKR1C2,
RNF128, PIK3R3, LAMB3, MAOA, CYP1A1, FABP5, TSPAN7, SCNN1A, GCLC, TXNRD1, JAG1, CDKN1A, RAP1GAP, MYL9, IGFBP3, GSTM3, IGF2BP3

Decreased expression (23):
- ATP6V1D (ATPase H+ transporting V1 subunit D)
- CA2 (carbonic anhydrase 2)
- CANT1 (calcium activated nucleotidase 1)
- CCNA2 (cyclin A2)
- CD36 (CD36 molecule (CD36 blood group))
- CD52 (CD52 molecule)
- CDK1 (cyclin dependent kinase 1)
- CENPF (centromere protein F)
- CEP55 (centrosomal protein 55)
- CKS2 (CDC28 protein kinase regulatory subunit 2)
- EVL (Enah/Vasp-like)
- GADD45B (growth arrest and DNA damage inducible beta)
- H4C3 (H4 clustered histone 3)
- HOXB2 (homeobox B2)
- LRIG1 (leucine rich repeats and immunoglobulin like domains 1)
- MALL (mal, T cell differentiation protein like)
- MKI67 (marker of proliferation Ki-67)
- NEK2 (NIMA related kinase 2)
- NPY1R (neuropeptide Y receptor Y1)
- PLK1 (polo like kinase 1)
- PODXL (podocalyxin like)
- RTN1 (reticulon 1)
- TACC3 (transforming acidic coiled-coil containing protein 3)

Set: BRD-K79353516_-666_MCF7_24.0_h_10.0_um
